Organism: Homo sapiens
Source: Enrichr library LINCS L1000 Chem Pert Consensus Sigs
Set type: genes differentially expressed after treatment with a drug or compound
Resource: https://maayanlab.cloud/sigcom-lincs/#/Download

Up-regulated or higher (243):
MYO1B, MLPH, TCN1, ATXN7L3B, MAOB, SCN3A, STOM, PCYOX1L, CD36, DCBLD2, RPL36AL, TFPI, SLC4A4, ABCG2, RGS4, ASCL1, HS3ST1, AREG, TXN, NME5, ATP2B4, PDGFD, CD1B, IGFBP4, KCTD12,
NFIB, PAN2, CD93, DNAJC9, SHC1, FBP1, ABHD10, REG1A, ARL6IP1, SCGB2A2, E2F2, OXTR, TMC5, RALBP1, CPS1, CXCL5, KIAA0753, RCN1, PDE4B, FAXDC2, GPRC5B, CD200, RGS5, SMAD2, PWP1,
DLST, HAL, YWHAH, CARMIL1, EIF4B, ARHGAP26, ARHGAP29, MMRN1, FAM111A, DYRK3, ATP6V1A, SPINK2, CA2, SMC2, ZSCAN31, UBE2C, PJA2, NUDT4, MAL, ERP29, REG3A, CXCL2, HELLS, CXCL3, EDNRB,
RBBP4, LAMA3, PTEN, NME4, TSPYL5, HLTF, FTO, LTA4H, XPO7, APBB2, UCHL1, SEPHS1, OSBPL11, NRP1, RFC4, PRPF4, ARMCX2, DNTT, CCNF, SERPINB9, SNCA, STEAP1, PODXL, VEZF1, GNE,
CEBPA, MMD, DNAJB4, GRAMD1C, PNMA1, ANXA1, CAV2, ADA, CLPX, MARF1, SLC25A37, LYN, TBL1XR1, KLF10, FNBP1, IGFBP3, TM4SF4, SHQ1, LSM5, LEPR, ALDH6A1, SRC, UBE2S, DEFA6, FJX1,
CX3CR1, BMP4, VNN1, HNRNPA2B1, OAS1, TLR4, LZTFL1, LMO2, RARRES1, ASAP1, CORO1C, MEF2C, SET, GINS1, WDR7, UBR5, JADE1, TFF1, EIF5A, TCIM, PRMT1, MPDZ, GALNT6, BCHE, REG1B,
NR2F2, GANAB, SFPQ, CYP2C18, PAK1, ALDH1A2, TEX10, HEY1, RFK, AHNAK, PBX3, PELI2, IQCK, SYT1, CD1D, GNAQ, NCAPG2, YTHDF1, DAPK1, ZNF532, PTN, RFC5, DNAJB6, CDH2, GNG11,
KDM3A, ALAD, GABRP, TSPAN5, ALDH1A1, SRSF1, NUDT9, PGAM1, IFI6, S1PR1, PROM1, DLD, SCGB1D2, CCK, PRKCH, LOXL2, HMGN1, PPOX, PHACTR1, KCTD3, DACH1, GJA1, CD1E, NUP85, XK,
ESR1, ASRGL1, AKT3, MED13L, COL5A2, NFKBIE, POLD3, ZNF586, KPNA2, FLRT3, CTNNAL1, TAL1, LDB2, CDH3, SCG5, NFATC4, IFI44L, FGF1, FECH, CLDN10, ANGPT2, SPINT2, FAM174B, ALDH7A1, OAS2,
MTMR11, MSN, CDC25B, IMPDH2, SELL, TAGLN2, BCL6, MMP7, ZBTB38, RAD23B, AK4, SCGB2A1, ADGRL4, NREP, NDUFV2, DEFB1, EMCN, ANXA5

Down-regulated or lower (247):
CADM1, CPM, ANKRD36, AFP, A2M, BRD4, MEST, ACTA1, SGK1, CAPN1, LCN2, PMM2, STAB1, SERPINA1, IKBKE, CRISPLD2, TXNDC9, KRT17, GREM1, COL16A1, KANK1, KRT15, CRISP3, APOD, SCRG1,
TNNC1, QPRT, NUPR1, TENT4A, TPD52L2, COMT, FGFR3, EPS8L2, GSTT1, PLXNB2, GPER1, VPREB3, KLF5, SELENOP, TPSB2, AEBP1, FBN2, CXCL14, NCF4, TES, ZNF91, LYZ, SFTPD, GPRC5A, AK1,
MAGEA6, TPSAB1, SDC2, BMP2, CAPN2, PERP, ASL, FGF13, MAP7, UXS1, S100A12, CLIC5, TOX3, GDI1, EIF2AK3, EVI2A, TIMP3, LGR5, DHCR24, TNNI2, SOCS1, EXT1, GADD45A, SUV39H1, ITPR3,
STK39, SH3YL1, CLDN4, XYLT1, BCR, HEXA, PALM, ECM1, RPS4Y1, CLEC3B, ATP2A3, ZIC1, SPTAN1, KRT16, DYNLT1, TNNC2, SOAT1, CD37, ARPP19, ACAN, DLC1, MAD1L1, COL14A1, TAP1, PTPRZ1,
MAGEA12, MICU2, AIM2, CYFIP2, ELN, RGS16, ADARB1, CST7, ANK3, CCL19, POU2AF1, DSP, ADRB2, RBM3, NBPF10, CD22, DCN, TRIM2, TULP4, PAX6, NIT1, COL11A1, TPD52L1, CTSA, COMP,
MOXD1, CALML5, C1QB, S100A11, KRT13, EMID1, RGS1, PDZD2, CSF2RB, IGFBP6, RTN1, HSPB8, EIF1AY, BGN, KAZN, LEF1, PRSS8, HOMER3, ADI1, GCH1, CXCL9, TAX1BP3, IL2RG, AHSG, SMAD7,
KRT23, ALOX5, FADS3, GPR171, S100A9, AGAP1, HLA-DQB1, CCL21, TRH, RNF19B, PHLDA2, CD55, ROBO1, FGFR4, MAPKBP1, LRRC15, JUP, PLEKHM1, S100P, LTF, TGFB1, DLK1, S100A8, MCOLN1, ICAM1,
CYP27A1, CD163, STK26, FBLN1, COCH, SNX7, PSMB9, MMP9, PENK, PRKCZ, RCAN2, IKZF1, SLC38A1, USP11, GZMA, CEMIP, MAPK13, CD19, RNASE1, SPINT1, STK17A, MAGEA1, CYB5R1, CD9, TRIB3,
PFKL, GPNMB, STAP1, MAGEA4, PDGFRA, HLA-C, PCK2, KLF13, C1QA, CDKN1A, CD74, ARNT2, ACTN4, LAD1, CHST12, MYO1D, PAX5, IL1R1, IL1R2, MXRA7, GLS, DHRS2, SORL1, INPP5A, PYCARD,
CD79B, MAGEA3, COL2A1, LPCAT4, CAMP, KLRB1, SEMA3B, MYLK, IL32, PXDN, SDC1, VCAM1, AUTS2, TLE5, TCL1A, TGFA, IPO13, INHBA, KDM5D, PIK3R3, SEL1L3, C2CD2

Set: Buflomedil
